LJP006 HS578T 24H-XMD11-85H-10
Homo sapiens, Enrichr library LINCS L1000 Chem Pert

Set type: genes differentially expressed after treatment with a drug or compound
Resource: https://clue.io/

Up-regulated or higher (63):
- C14orf132 (chromosome 14 open reading frame 132)
- MYO6 (myosin VI)
- HOXD1 (homeobox D1)
- WDR91 (WD repeat domain 91)
- NEU1 (neuraminidase 1)
- ZNF217 (zinc finger protein 217)
- DUSP6 (dual specificity phosphatase 6)
- MEF2C (myocyte enhancer factor 2C)
- EGR1 (early growth response 1)
- SLC39A8 (solute carrier family 39 member 8)
- BTG2 (BTG anti-proliferation factor 2)
- NR4A3 (nuclear receptor subfamily 4 group A member 3)
- CADM1 (cell adhesion molecule 1)
- SKAP2 (src kinase associated phosphoprotein 2)
- AIM2 (absent in melanoma 2)
- H2BC12 (H2B clustered histone 12)
- LAGE3 (L antigen family member 3)
- TPD52L1 (TPD52 like 1)
- SQSTM1 (sequestosome 1)
- FOXD1 (forkhead box D1)
- NR4A2 (nuclear receptor subfamily 4 group A member 2)
- NSDHL (NAD(P) dependent 3-beta-hydroxysteroid dehydrogenase NSDHL)
- TM7SF2 (transmembrane 7 superfamily member 2)
- CCNG1 (cyclin G1)
- DPP4 (dipeptidyl peptidase 4)
- FLRT3 (fibronectin leucine rich transmembrane protein 3)
- MTSS1 (MTSS I-BAR domain containing 1)
- CRYM (crystallin mu)
- HMOX1 (heme oxygenase 1)
- CYP1B1 (cytochrome P450 family 1 subfamily B member 1)
- LPIN1 (lipin 1)
- LDLR (low density lipoprotein receptor)
- FLRT2 (fibronectin leucine rich transmembrane protein 2)
- SC5D (sterol-C5-desaturase)
- MAN1A1 (mannosidase alpha class 1A member 1)
- CCDC85B (coiled-coil domain containing 85B)
- C4BPA (complement component 4 binding protein alpha)
- INSIG1 (insulin induced gene 1)
- TDO2 (tryptophan 2,3-dioxygenase)
- ADAMTS1 (ADAM metallopeptidase with thrombospondin type 1 motif 1)
- ETV1 (ETS variant transcription factor 1)
- RRAS2 (RAS related 2)
- LPCAT1 (lysophosphatidylcholine acyltransferase 1)
- CXADR (CXADR cell adhesion molecule)
- IFI6 (interferon alpha inducible protein 6)
- TMEM97 (transmembrane protein 97)
- FZD7 (frizzled class receptor 7)
- TBC1D9 (TBC1 domain family member 9)
- EGR3 (early growth response 3)
- HMGCR (3-hydroxy-3-methylglutaryl-CoA reductase)
- CACNA2D2 (calcium voltage-gated channel auxiliary subunit alpha2delta 2)
- P4HTM (prolyl 4-hydroxylase, transmembrane)
- NDNF (neuron derived neurotrophic factor)
- SOX4 (SRY-box transcription factor 4)
- TFPI (tissue factor pathway inhibitor)
- GALNT3 (polypeptide N-acetylgalactosaminyltransferase 3)
- NXN (nucleoredoxin)
- CDKN1A (cyclin dependent kinase inhibitor 1A)
- FDFT1 (farnesyl-diphosphate farnesyltransferase 1)
- H2AC6 (H2A clustered histone 6)
- FTH1 (ferritin heavy chain 1)
- CTSK (cathepsin K)
- H2BC5 (H2B clustered histone 5)

Down-regulated or lower (101):
A2M ABLIM1 ACTN1 ADM AGT ALDH1A2 ANPEP APOA2 AQP3 ARHGDIB ATP1B1 C3 CBR3 CCL2 CD59 CDC25A CNN1 COL3A1 CST3 CTPS1 CTSZ DCK DKK1 EDN1 EFEMP1
EFHD1 EMP1 ENG F3 FABP7 FGFR3 FHL1 FOXM1 GABBR2 GBP1 GGH GINS1 GRIA2 H1-10 IFRD2 IGFBP3 IGL JUN KLF4 KRT18 KRT5 LAPTM5 LCK LEF1 LGALS3BP
LMNB1 LTBP1 LYZ MBNL1 MCM4 MCM5 MICAL2 MYBL2 NEK2 NNMT PBK PDE4B PEG3 PFKP PI3 PNMA2 POLE2 POSTN PRKCH PSMB8 PSMB9 RGCC RGS5 RHOB RRM1
RRP15 S100A2 S100P SERPINB2 SFN SHCBP1 SLC16A3 SORBS2 SPARCL1 SPP1 SULF1 TAGLN2 TGFB1I1 TGFB2 TMEM123 TMEM176B TMEM47 TNFAIP2 TNS1 TPM1 TRBC1 TRIP13 UCK2 VWF ZEB1
ZWINT
